Organism: Homo sapiens
Source: Enrichr library LINCS L1000 Chem Pert
Set type: genes differentially expressed after treatment with a drug or compound
Resource: https://clue.io/

Up-regulated or higher (170):
CBL, NCR3, DR1, CDHR1, HRC, AASS, ADCY2, TIMP2, ATG9A, C6orf120, ELP3, IRF7, PKLR, CCL25, DARS1, RBM15B, FERRY3, EIF5B, COL1A2, CDC14A, MVB12B, ARHGAP25, ACTG1, CD33, PTGDR,
NPEPL1, CBLL1, DKK3, CXXC1, AKAP13, PRKAG2, NAV2, KCNK1, MAP2K2, CHRNG, CD81, VWA7, DCAF10, ABR, CDKN2D, STK10, DNAJC6, CD55, WASHC4, ASIC2, ERLIN1, B9D2, C2CD2L, ADD3, CCHCR1,
WWC2, PPP1R14B, UNC93B1, CAPG, MNAT1, PLXDC1, EPOR, FAM53C, PPARG, CETN1, CCDC22, GTSE1, CEBPD, PPP4C, MAPKAPK5-AS1, CHRNA4, WASHC3, HEY1, EDEM3, DNAH9, PYGL, ANP32A, SLC27A3, NPR2, ADH5,
ATN1, HEMK1, PDE4DIP, GNAS, TCF12, H3-3B, APEH, CUL9, HUS1, GABRB3, FBXO9, CREB1, JUN, REX1BD, OGFRL1, COL8A2, ERAP1, H2BC8, CYP3A43, COLGALT2, CDH15, CYP2W1, GNA11, SHB, AKT3,
HSD17B11, FNDC3A, DNAI2, CDC40, POLD4, CYP2J2, KLF9, STX1A, ENDOU, CCKAR, CREB3L1, HEG1, ICAM3, TAOK2, RFPL2, SOX11, CD79B, CTF1, BCAN, CGGBP1, CD99, BIRC3, CRHR2, BLK, CPA4,
PLXNA1, CYB561, SYNGR3, DSE, ASRGL1, BNC2, FOXRED2, COL4A3, AKT1, ATP2B3, COMMD4, DNASE1L3, MPC2, CDH3, GLUD2, CRIM1, HOXB8, STXBP2, RPA1, NPY, DYRK1B, CADM4, ZSCAN5A, MTMR7, POLE2,
CROCC, SNCA, APOE, IL22RA1, CEP72, GAA, GRID2, MAIP1, GNG13, SLC19A4P, AOX1, CAV2, BTNL2, C2CD5, EMX1, RREB1, CTRB2, TMEM97, CRBN, TERF2IP

Down-regulated or lower (155):
AAGAB, ABHD2, ACSL5, ACTR5, ADAM5, ADGRA2, ADGRE3, ADRB2, AFF1, AGGF1, AGK, AKR1C3, AMD1, AMH, ANK2, ANKHD1, ANKRD12, ANKRD2, ANKRD36BP2, ANXA2P3, APAF1, ARAP3, ARHGAP26, ARHGEF4, ARL1,
ARL4A, ARSB, ATP2B4, ATP2C1, ATP5F1C, ATP5MJ, ATP6V0A1, ATP6V1D, ATXN1, AZGP1, BATF, BCAR3, BCKDHB, BCL6, C11orf58, C14orf93, C19orf53, CACNG1, CACYBP, CALM3, CALR, CAPN6, CBFA2T2, CCDC144A, CCL18,
CCNK, CD320, CD4, CDC16, CDC25A, CDC42, CDH18, CDKL3, CEP290, CHMP2B, CHRNA2, CHRNA4, CIZ1, CLEC5A, CLIC4, CLIP1, CLTA, CMA1, CNOT4, COL5A1, COPB2, COPZ2, CR2, CRYBB1, CUL4B,
CYP1A1, CYP1A2, CYP2C9, CYP51A1, DCAKD, DDX27, DEGS1, DLK2, DNAJB5, DNAJC9, DNTT, DSG2, DUSP7, EED, EFCAB14, ELAVL2, ENC1, ERG28, ETS2, FN3K, FOLH1, FXYD3, GABRG2, GAS7, GFI1B,
GOLGB1, GORASP2, GPATCH3, GPM6A, GRK3, GUCY1A2, H2AC8, H2AZ2, HMBS, HMOX2, HNRNPL, HSPA13, HSPB6, IFT81, IKBKE, IPO9, KANSL1L, KCND3, KCNK7, KIFBP, LAGE3, LHCGR, LRRC41, MAPK13, MAPK9,
MBNL1, MBTPS1, ME2, MSH6, NAXD, NOTCH1, OXCT1, PIK3R3, PIP4K2B, PLS1, PPP1R13B, PRKACA, PSMB10, PTPRB, PTPRC, RECK, SATB1, SEC61A2, SMNDC1, SMYD3, SNTB2, STAT5B, STXBP1, SUGCT, TENT4A,
TGFBR2, TIMM17B, TRAM2, WASF3, ZC2HC1C

Gene set: CPC020 VCAP 24H-5-azacytidine-10.0
